Organism: Homo sapiens
Source: Harmonizome dataset Tahoe Therapeutics Tahoe 100M Perturbation Atlas
Set type: drug perturbation
Association: gene-drug perturbation associations by differential expression of gene following drug perturbation
Measurement: gene expression by RNA-seq

Increased expression (100):
HSP90B1, SLC12A2, TXNIP, H1-0, PTMA, MED13, CALR, MT2A, GAPDH, PDIA4, RNF145, PABPC1, GOLGA4, RPL32, PLS1, ESYT2, MT1X, TMF1, CENPF, AFF1, CLCN3, TMSB10, FAM13A, ENO1, CANX,
ARL6IP1, RPL18, UBA6, HSPA5, FTH1, EIF4G2, EZR, USP6NL, MBNL2, KRT8, RBPJ, ANXA1, P4HA1, ATP2B1, PFN1, KRT18, TGFBR2, ZNF292, VEGFA, NKTR, KMT2E, PCM1, POTEF, PDZD8, LMO7,
MTHFD2, WHRN, HMGB2, DSPP, SON, ECPAS, TFG, UACA, EEF1A1, RPS19, WASF2, RPL36, LGR4, MLF1, ARB2A, AP2B1, MT1G, HYOU1, UBR2, RRBP1, FHIP1A, ARHGAP12, HMGN2, BNIP3, TES,
PDIA6, COPA, DDIT4, NPM1, RAB6A, ARHGAP42, TSPAN3, PDIA3, OGA, CEP290, EXPH5, RALGPS2, RPL3, PPIG, REST, PTGES3, TPD52, ASPH, PELI1, RHPN2, SLC31A1, ZFP36, TRPS1, ACBD3, PAFAH1B1

Decreased expression (100):
CD55, VCL, TPT1, NPSR1, ATP1B1, MYO1E, NALF1, PDLIM5, ANXA2, ZC3HAV1, ONECUT3, LAMA4, AGAP1, TPM4, ANTXR2, IER3, RPS27A, PDE4D, GMDS, SPTBN1, GRIN2B, B4GALNT3, FHL2, ISG15, FLNB,
RPS8, FHIT, GPHN, RIGI, SMYD3, SLC7A11, CCSER1, MAML3, RPL35A, SLC35F3, SLC20A2, PALLD, MYH14, PIGR, TNS4, MPRIP, GPRC5A, IMMP2L, MYH9, MUC5AC, PTPRB, POF1B, RPS24, PSD3, MAML2,
CEMIP, MAP4K4, RPL9, EXT1, RPS20, ALCAM, TFF1, EGR1, LPP, RAB10, RPL26, ABR, AHCYL2, RPL31, DLGAP1, AHNAK, CEACAM5, FBXO11, CUX1, RPL37, ANKRD11, GREB1L, TFF3, PKP2, RPL34,
RPS25, NR4A1, ACTG1, BCKDHB, LOC102724023, GRB10, SPAG9, DIAPH2, MBNL1, RPL12, ARHGAP26, HEPH, MUC17, PCDH9, PRSS3, PTPRK, RAD51B, ARHGAP6, GPR39, ACTN4, KLF5, CYP3A5, TSC22D1, S100A6, DENND1A

Gene list: Celecoxib_LS 180
Celecoxib perturbation in LS 180 cell line (Tahoe Therapeutics)
